# LJP008 A549 24H-mocetinostat-0.37

Organism: Homo sapiens
Source: Enrichr library LINCS L1000 Chem Pert
Set type: genes differentially expressed after treatment with a drug or compound
Resource: https://clue.io/

Up-regulated or higher (26):
- BAG2 (BAG cochaperone 2)
- CADM1 (cell adhesion molecule 1)
- CD24 (CD24 molecule)
- CD55 (CD55 molecule (Cromer blood group))
- CDKN1A (cyclin dependent kinase inhibitor 1A)
- CFD (complement factor D)
- CPS1 (carbamoyl-phosphate synthase 1)
- CRISPLD2 (cysteine rich secretory protein LCCL domain containing 2)
- ENO2 (enolase 2)
- F2RL1 (F2R like trypsin receptor 1)
- FABP4 (fatty acid binding protein 4)
- FHL1 (four and a half LIM domains 1)
- FXYD6 (FXYD domain containing ion transport regulator 6)
- GPX3 (glutathione peroxidase 3)
- HMOX1 (heme oxygenase 1)
- IER3 (immediate early response 3)
- LAPTM4B (lysosomal protein transmembrane 4 beta)
- LMCD1 (LIM and cysteine rich domains 1)
- MN1 (MN1 proto-oncogene, transcriptional regulator)
- NNMT (nicotinamide N-methyltransferase)
- PLIN2 (perilipin 2)
- SERPINE1 (serpin family E member 1)
- SOX4 (SRY-box transcription factor 4)
- SRD5A1 (steroid 5 alpha-reductase 1)
- SRGN (serglycin)
- SST (somatostatin)

Down-regulated or lower (9):
ATF5, CEACAM5, CNR1, CXCL11, EPB41L3, LHX2, PBX3, PDE4B, TP53
